Organism: Homo sapiens
Source: Enrichr library LINCS L1000 Chem Pert
Set type: genes differentially expressed after treatment with a drug or compound
Resource: https://clue.io/

Up-regulated or higher (56):
- ABCC5 (ATP binding cassette subfamily C member 5)
- ACSL3 (acyl-CoA synthetase long chain family member 3)
- ALOX15B (arachidonate 15-lipoxygenase type B)
- ANKRD11 (ankyrin repeat domain 11)
- ANXA1 (annexin A1)
- ARG2 (arginase 2)
- BASP1 (brain abundant membrane attached signal protein 1)
- BPHL (biphenyl hydrolase like)
- BZW2 (basic leucine zipper and W2 domains 2)
- CCL18 (C-C motif chemokine ligand 18)
- CCNG2 (cyclin G2)
- CDKN1A (cyclin dependent kinase inhibitor 1A)
- CFD (complement factor D)
- COCH (cochlin)
- CRIP1 (cysteine rich protein 1)
- CYP1B1 (cytochrome P450 family 1 subfamily B member 1)
- CYP51A1 (cytochrome P450 family 51 subfamily A member 1)
- DDIT4 (DNA damage inducible transcript 4)
- DDX3Y (DEAD-box helicase 3 Y-linked)
- DUSP4 (dual specificity phosphatase 4)
- EGR3 (early growth response 3)
- EIF1AY (eukaryotic translation initiation factor 1A Y-linked)
- ELOVL5 (ELOVL fatty acid elongase 5)
- FBN2 (fibrillin 2)
- FDPS (farnesyl diphosphate synthase)
- FN1 (fibronectin 1)
- GDF15 (growth differentiation factor 15)
- HERPUD1 (homocysteine inducible ER protein with ubiquitin like domain 1)
- HMGCR (3-hydroxy-3-methylglutaryl-CoA reductase)
- HMGCS1 (3-hydroxy-3-methylglutaryl-CoA synthase 1)
- HMOX1 (heme oxygenase 1)
- HPGD (15-hydroxyprostaglandin dehydrogenase)
- IDI1 (isopentenyl-diphosphate delta isomerase 1)
- IER5 (immediate early response 5)
- IGFBP2 (insulin like growth factor binding protein 2)
- INSIG1 (insulin induced gene 1)
- KLF6 (KLF transcription factor 6)
- LDLR (low density lipoprotein receptor)
- LOC100272216
- ME1 (malic enzyme 1)
- MSMO1 (methylsterol monooxygenase 1)
- NR4A3 (nuclear receptor subfamily 4 group A member 3)
- OPN3 (opsin 3)
- PRSS8 (serine protease 8)
- PSD3 (pleckstrin and Sec7 domain containing 3)
- RBMS1 (RNA binding motif single stranded interacting protein 1)
- S100A10 (S100 calcium binding protein A10)
- SC5D (sterol-C5-desaturase)
- SCD (stearoyl-CoA desaturase)
- SLC19A2 (solute carrier family 19 member 2)
- SPP1 (secreted phosphoprotein 1)
- SQLE (squalene epoxidase)
- TFPI2 (tissue factor pathway inhibitor 2)
- TMEFF1 (transmembrane protein with EGF like and two follistatin like domains 1)
- TUBB2A (tubulin beta 2A class IIa)
- TUBB2B (tubulin beta 2B class IIb)

Down-regulated or lower (31):
AGT, CAMK2N1, CASP1, CCDC85B, CCND2, CCR2, CEACAM6, CLU, CSTA, CTSH, DMBT1, ELANE, FOXC1, H1-2, HEG1, IDO1, IFI27, JADE2, KANK1, LCN2, LTBP1, PLAC8, PODXL, RSAD2, S100A2,
SORBS2, SOX9, SYNJ2, TF, TM4SF1, ZMIZ1

Set: LJP006 SKBR3 3H-MK-2206-10
